Gene list: MRRF
Species: Homo sapiens
Database: Harmonizome dataset CM4AI KOLF21J CRISPRi Gene Perturbation Atlas
Description: mitochondrial ribosome recycling factor.  (NCBI Entrez Gene Database, 92399)
Set type: gene perturbation
Association: gene-gene perturbation associations by differential expression of gene A following perturbation of gene B
Measurement: gene expression by RNA-seq

Increased expression (254):
ENPP6, C8orf48, GJA10, SKOR2, CCL5, PAX4, LYVE1, ARHGAP36, OLIG3, XCL1, OLFM4, TNFSF15, HORMAD2, INHBA, ADAMTS9, WDR87, SCN2B, TMEM176A, PGAM4, MAGEA2, HGD, SOX18, HORMAD1, TLX2, GIMAP1,
REN, ASGR2, ATP1A4, HMX1, ACY3, SPACA7, NMUR2, NFE2, DKK2, ASCL3, IL17B, MYO1G, BMP5, CACNG1, SLC28A2, UMODL1, CD68, TTLL8, MAGED4, LONRF3, NPIPA7, B3GNT8, CHD1, GATC, PLEKHG7,
LOC124901872, HEY1, C9orf43, ANO3, TMPRSS7, ASB4, BDKRB2, C10orf53, LY6K, UGT2B7, OSTN, ROPN1B, SELE, COXFA4L3, SCPPPQ1, CIMAP1D, GREP1, LHFPL7, SEPTIN12, JAML, ALPG, H3-5, EIF2S3B, CNTN6, LTF,
DLK1, IRF5, MAGEB2, PCDHB11, PTPRH, ISM2, OR2A25, RAET1E, PIGZ, SRL, SIX2, SNX20, TNFRSF14, NPIPB8, ZAR1L, PTH, ATP2B3, CCR3, PIWIL1, PIWIL3, TLR1, ICE1, NPNT, FAM90A26, CYP1A1,
PLSCR5, ENDOU, DUSP26, APOB, APOH, SMIM22, PDZRN4, CMTM5, SPRN, CHRNA1, CALR3, PRSS38, NT5C1B, TMEM31, BOLL, ANKS4B, KISS1, TAS2R50, PKHD1L1, HHLA2, GOLGA6A, TDRD10, CDH10, TNR, CLEC4G,
UBQLNL, HSD17B13, DRD5, UGT2B15, PCDHGA4, APOC4, TEX19, ADGRD1, HHIPL2, APOL3, GCM1, TRIM7, CD80, C1orf105, CAPSL, LAMB3, PRAP1, EOMES, CCDC166, TTC24, TTC29, AGBL4, GOLGA8N, RAD9B, KCNA6,
QRFP, YBX1, ECM1, PRR15L, C5AR1, USP17L7, POTEJ, FUT4, MEIS1, DMTN, CD177, DAW1, NBPF10, S1PR5, UGP2, PCID2, TYMP, DVL1, VTCN1, SLC25A3, DIP2C, RPS6, CCDC6, RPL30, MTF1,
RHOJ, CIITA, PPM1K, C10orf105, ZNF408, RHOH, PSMD6, SETD3, EEF1A2, BTNL8, PRSS36, TSSK6, PLXDC1, GARRE1, GSTK1, RNF111, CCDC93, MKX, GLI3, PHLDA2, DCLRE1A, LTAP1, ZNF175, IFNGR2, PWP1,
RNASEH2A, MTHFD2, ZNF771, RYR3, RBM23, PIM1, NFE2L2, SELENON, CDC7, PPM1M, PIF1, IFT22, RAB12, FBP2, GDNF, NOTCH2NLA, XK, CDHR4, CDH15, SYTL4, RLF, KMO, KRT222, PRPF40B, MARS1,
TMEM64, DHRS7, GALR1, ATAD5, B3GALT5, SYAP1, VAPA, MKRN2OS, STPG2, HM13, OSBPL3, DIMT1, FBL, FRMPD1, PTPN6, VPS35, NUP93, CNTD1, OCRL, IREB2, HIBADH, FBXO21, TTC39C, RPS20, GRIN2A,
DUSP4, MT1E, DBF4B, RAD51

Decreased expression (131):
- UNC119B (unc-119 lipid binding chaperone B)
- FANK1 (fibronectin type III and ankyrin repeat domains 1)
- BEAN1 (brain expressed associated with NEDD4 1)
- ABCB4 (ATP binding cassette subfamily B member 4)
- ATP6V0A4 (ATPase H+ transporting V0 subunit a4)
- SRXN1 (sulfiredoxin 1)
- TRPC5 (transient receptor potential cation channel subfamily C member 5)
- SAFB2 (scaffold attachment factor B2)
- GPR82 (G protein-coupled receptor 82)
- NAGS (N-acetylglutamate synthase)
- RHBDL1 (rhomboid like 1)
- FN3KRP (fructosamine 3 kinase related protein)
- FAM151A (family with sequence similarity 151 member A)
- ANGPTL4 (angiopoietin like 4)
- PACRG (parkin coregulated)
- PARP9 (poly(ADP-ribose) polymerase family member 9)
- ICOSLG (inducible T cell costimulator ligand)
- TNFRSF18 (TNF receptor superfamily member 18)
- ARHGDIB (Rho GDP dissociation inhibitor beta)
- HCRT (hypocretin neuropeptide precursor)
- C6orf163 (chromosome 6 open reading frame 163)
- ZFP3 (ZFP3 zinc finger protein)
- SLC22A9 (solute carrier family 22 member 9)
- ZNF765 (zinc finger protein 765)
- MTTP (microsomal triglyceride transfer protein)
- MBLAC1 (metallo-beta-lactamase domain containing 1)
- CRB1 (crumbs cell polarity complex component 1)
- MUC6 (mucin 6, oligomeric mucus/gel-forming (gene/pseudogene))
- NWD2 (NACHT and WD repeat domain containing 2)
- LGALS4 (galectin 4)
- TMEM236 (transmembrane protein 236)
- PDE1B (phosphodiesterase 1B)
- PNMA8C (PNMA family member 8C)
- GBX2 (gastrulation brain homeobox 2)
- PCDHB9 (protocadherin beta 9)
- TTLL13 (tubulin tyrosine ligase like 13)
- AMH (anti-Mullerian hormone)
- ASIC4 (acid sensing ion channel subunit family member 4)
- CDK20 (cyclin dependent kinase 20)
- HCLS1 (hematopoietic cell-specific Lyn substrate 1)
- CAP1 (cyclase associated actin cytoskeleton regulatory protein 1)
- ELP6 (elongator acetyltransferase complex subunit 6)
- SBSPON (somatomedin B and thrombospondin type 1 domain containing)
- RAB24 (RAB24, member RAS oncogene family)
- FGD4 (FYVE, RhoGEF and PH domain containing 4)
- ORAI1 (ORAI calcium release-activated calcium modulator 1)
- PABPC4L (poly(A) binding protein cytoplasmic 4 like)
- MYLK3 (myosin light chain kinase 3)
- EXOC6B (exocyst complex component 6B)
- DRC10 (dynein regulatory complex subunit 10)
- CCDC171 (coiled-coil domain containing 171)
- ZNF232 (zinc finger protein 232)
- TTF1 (transcription termination factor 1)
- CRY1 (cryptochrome circadian regulator 1)
- EXOSC5 (exosome component 5)
- SYNDIG1L (synapse differentiation inducing 1 like)
- CNOT2 (CCR4-NOT transcription complex subunit 2)
- AGRN (agrin)
- KDM3A (lysine demethylase 3A)
- DHRS2 (dehydrogenase/reductase 2)
- SLC5A8 (solute carrier family 5 member 8)
- TMEFF2 (transmembrane protein with EGF like and two follistatin like domains 2)
- RMI2 (RecQ mediated genome instability 2)
- ZNF493 (zinc finger protein 493)
- DDB2 (damage specific DNA binding protein 2)
- TCF24 (transcription factor 24)
- GJA9 (gap junction protein alpha 9)
- RIPPLY2 (ripply transcriptional repressor 2)
- PRRX2 (paired related homeobox 2)
- GMIP (GEM interacting protein)
- SAXO6 (stabilizer of axonemal microtubules 6)
- ELOVL4 (ELOVL fatty acid elongase 4)
- FDXACB1 (ferredoxin-fold anticodon binding domain containing 1)
- TIMM22 (translocase of inner mitochondrial membrane 22)
- MRPS6 (mitochondrial ribosomal protein S6)
- VANGL2 (VANGL planar cell polarity protein 2)
- MN1 (MN1 proto-oncogene, transcriptional regulator)
- COQ4 (coenzyme Q4)
- RFX4 (regulatory factor X4)
- VWA5B1 (von Willebrand factor A domain containing 5B1)
- RPS6KC1 (ribosomal protein S6 kinase C1)
- FLNC (filamin C)
- GLYCTK (glycerate kinase)
- NOP2 (NOP2 nucleolar protein)
- NXPH2 (neurexophilin 2)
- TAFA1 (TAFA chemokine like family member 1)
- RAB3IL1 (RAB3A interacting protein like 1)
- EYA4 (EYA transcriptional coactivator and phosphatase 4)
- RNF175 (ring finger protein 175)
- ARRDC4 (arrestin domain containing 4)
- CNTN5 (contactin 5)
- EPS15L1 (epidermal growth factor receptor pathway substrate 15 like 1)
- PLEKHH3 (pleckstrin homology, MyTH4 and FERM domain containing H3)
- ZKSCAN7 (zinc finger with KRAB and SCAN domains 7)
- CBFB (core-binding factor subunit beta)
- HADHB (hydroxyacyl-CoA dehydrogenase trifunctional multienzyme complex subunit beta)
- BRCA1 (BRCA1 DNA repair associated)
- KCTD8 (potassium channel tetramerization domain containing 8)
- TNRC18 (trinucleotide repeat containing 18)
- SYNDIG1 (synapse differentiation inducing 1)
- SNAP25 (synaptosome associated protein 25)
- HSPA5 (heat shock protein family A (Hsp70) member 5)
- SCAF11 (SR-related CTD associated factor 11)
- PTGES3 (prostaglandin E synthase 3)
- INSC (INSC spindle orientation adaptor protein)
- ALG5 (ALG5 dolichyl-phosphate beta-glucosyltransferase)
- RIDA (reactive intermediate imine deaminase A)
- CLDN4 (claudin 4)
- CHCHD3 (coiled-coil-helix-coiled-coil-helix domain containing 3)
- BICD1 (BICD cargo adaptor 1)
- PLIN3 (perilipin 3)
- ORC3 (origin recognition complex subunit 3)
- FAM227B (family with sequence similarity 227 member B)
- MRRF (mitochondrial ribosome recycling factor)
- VMP1 (vacuole membrane protein 1)
- ARRDC2 (arrestin domain containing 2)
- RFC5 (replication factor C subunit 5)
- AHR (aryl hydrocarbon receptor)
- NFATC4 (nuclear factor of activated T cells 4)
- ASIC2 (acid sensing ion channel subunit 2)
- ZNF789 (zinc finger protein 789)
- HSD17B1 (hydroxysteroid 17-beta dehydrogenase 1)
- FANCE (FA complementation group E)
- PPP1R1C (protein phosphatase 1 regulatory inhibitor subunit 1C)
- MAEA (macrophage erythroblast attacher, E3 ubiquitin ligase)
- ZHX1 (zinc fingers and homeoboxes 1)
- MED12 (mediator complex subunit 12)
- AMACR (alpha-methylacyl-CoA racemase)
- DMKN (dermokine)
- METRN (meteorin, glial cell differentiation regulator)
- CLU (clusterin)
